# CRCGN015_MCF10A.TP53.M_24H:P14

Organism: Homo sapiens
Source: Harmonizome dataset Carcinogenome Chemical Perturbation Carcinogenicity Signatures
Set type: small molecule perturbation
Association: gene-small molecule perturbation associations by differential expression of gene following small molecule perturbation
Measurement: gene expression by L1000 assay

uracil mustard 33.81 um perturbation at 24 h in MCF10A.TP53.M (Carcinogenome)

Increased expression (277):
PTGS2, IKBKE, TCEA2, CNRIP1, ST6GALNAC2, CAPN1, SLC35A3, TICAM1, KCTD5, CASP2, MINDY1, PAQR4, GNAI1, VGLL4, NUCB2, SLC2A6, POLD4, CDC45, SLC27A3, LRP10, ERN2, HSPB1, UBE2L6, STXBP1, SLC8B1,
TUBB6, MUC1, ABHD4, MLLT11, DBI, PTPN6, MVP, SAMD14, DGKA, KCTD9, CYB5R1, S100A4, SAMD9, HIVEP3, MYBL2, DTX2, HMOX1, SFI1, TNIP1, SMIM40, FZD1, EPHA2, ETHE1, BCL7C, ACBD3,
IFI6, MYO1E, GINS4, BRCA1, ALS2CL, PCK2, SPRR1B, GMIP, FSTL1, CLDN7, POLE, PXMP2, MYL6, CDPF1, STX4, STMN1, TP53BP2, PARD6A, RELB, EIF2S3, DDX60, APH1A, ACAD10, DSCC1, GRAMD2B,
POLR2J3, SPRING1, TRAK2, HERC6, TMPRSS5, TSPAN6, INPP1, CCND3, SPRR2B, INPP4B, ESYT1, BIK, ATRIP, PRR15L, INTS3, LGALS3BP, IFT25, EPS8L2, GNL1, PODNL1, PYCARD, TCIRG1, CYP4F12, TCEAL9, STAP2,
MPC2, KRT16, NFKBIA, ABCA7, HACL2, CLIC3, CMTR1, TMEM132A, CARD14, NAA40, FCHO1, EPHX3, GCNT3, EFNA3, ZIC1, CCNE1, NFATC2IP, DEF6, CNN2, KREMEN2, KRT24, RFC2, IFI35, MCM5, SLC9A1,
SLC35E1, CENPM, HDAC1, UBA7, HAT1, MUC13, RAB4B, IRF6, GNG3, TP53I3, NIT1, ECM1, STX12, SPRR1A, PPME1, CNPY3, PIGR, PPP2R5B, CDC25A, RHCG, PI3, ARHGEF5, TRIM45, GLTP, IL17RA,
SSR3, ASAP3, RIOK3, TM7SF2, CD79B, LGALS9C, PPL, KLF4, TOPBP1, SLC20A2, SAA4, ANXA11, OSBPL2, MYL6B, DLK2, BID, XRCC2, ADRA2B, ATP6V0B, METTL17, TUFT1, LYPD3, ARHGEF40, TINF2, RGS2,
DHRS1, MMP15, E2F1, OCA2, GTF2H3, DCTPP1, ZDHHC6, ANXA4, GDPD3, OASL, ASF1B, INPPL1, INF2, DDA1, IVL, NBEAL2, AMDHD2, CDK5, TBC1D31, FUT5, STIL, EPHA1, TEDC2, TAOK1, MST1R,
SIPA1, CEP131, PSMC3IP, UCP2, BST2, EMP1, DTL, TSPAN1, MAFK, KRT6A, CARHSP1, TRMT2B, LDHD, TMEM40, CCNE2, RNF125, MAB21L1, ABHD11, IRF9, EIF5AL1, NUTF2, CHRNB1, CHAF1A, BIRC7, ZWINT,
INAVA, IL3RA, CDC37, TTLL3, PTPRS, TUT1, ADAM15, DDR2, DGKD, PDGFD, MRNIP, PRR3, PSENEN, NYNRIN, ANKZF1, ISG15, GABRE, KRT4, STT3A, ALDH2, DYNC1LI2, SRP14, SEC14L2, SYT17, DAPP1,
GINS2, ORMDL2, SH2D4A, ZNF821, ARHGEF16, PLEKHG6, TIMP2, CKMT1A, ZNF611, TMEM59, MTA2, OAS1, PGPEP1, SERPINB7, MX1, PANK2, SHARPIN, AMOTL2, SECTM1, CYP20A1, SH3GLB2, GSDMB, KRT13, PMP22, LTB,
WDR76, PRB3

Decreased expression (270):
KIF20A, CCNB2, CDC20, PLK1, MRPS2, TOP2A, ANKRD10, MTERF3, HSPA1A, KIF14, UBE2C, CENPA, PSRC1, GRWD1, AURKA, MYC, CCNA2, DEPDC1, HMMR, TBPL1, BASP1, CCNB1, DDIT4, RUVBL1, CIAPIN1,
KPNA2, ENTR1, PALS2, DET1, CDKN3, INTS15, ABCE1, DLGAP5, SEC16A, NOP16, CDCA3, LBR, MED27, ASPM, PRC1, MYO5A, RPA3, DYRK3, TCERG1, HDAC2, PARVB, G3BP1, KIF4A, NPR2, MRFAP1L1,
SQSTM1, BIRC5, PIMREG, RPP40, COQ3, BOLA1, INPP5E, MLH3, TMEM185B, LIPT1, FBXO5, PBK, ILK, PPP1R26, CCT7, SURF2, ASCC3, RHOT1, TXNRD3, EIF3B, SLC5A6, NARS2, TACC3, PAEP, MAP3K4,
THOC7, LRIG3, SUMF2, UNC13B, MRPL12, NGRN, DDN, EGR1, PMPCA, CR2, PPP2R3C, FJX1, CEBPD, RNF38, RBPJ, REXO4, MRS2, CDC25B, CDCA8, MAPKAP1, MAEA, CYCS, DPH2, RRS1, MRPL3,
EBNA1BP2, CDC42BPB, OTUD4, DCTD, CADPS2, ISOC1, APPL1, PRMT3, MEMO1, C1QBP, PAK1IP1, UIMC1, RXYLT1, GEMIN6, GARRE1, RPIA, SLC25A32, HSPD1, DOLK, NPM3, SRMS, MRPL19, WASF3, UBAC1, TWNK,
REV3L, SKA1, PYCR1, UBE2S, PSMC4, NAXD, NETO2, NSMF, INTS8, ATG3, AIMP2, NUS1, NCAPD2, EXOSC5, LIAS, GCA, PABPC4, PCBP1, MRPL58, GNPDA1, CPM, APRT, TRMT61B, NEK2, STOML2,
BRD3, ZNF516, ACOD1, TREM1, RPAP1, GPHN, RIOX2, LAMC1, COMMD10, COPS7A, TKT, RANBP6, NAP1L2, RESF1, PARP1, DBF4, CEP63, HSD11B1, GYG1, HTATIP2, ALG3, TPX2, ZNF593, CETN3, ATG9A,
NDUFB6, TRIM27, HSPA8, SLC35F2, NT5DC2, ZNF354A, SPC25, HNRNPA2B1, RSAD1, SAYSD1, MNDA, ZNF571, PARPBP, SGPP1, ZKSCAN2, NOP14, NELFA, ABCC4, NAALAD2, AIFM1, CTNNAL1, FCN1, NAT10, CENPF, BCL2A1,
CCT3, GRPEL1, PMS1, KIAA0586, CSTF3, GARS1, RHOB, MPHOSPH6, CCDC102B, TRIM37, HNRNPM, HEATR3, CLPX, TIPARP, ZNF165, TLR1, GCFC2, YARS1, CCT4, GTPBP6, KIF23, PSMG1, ADAMTS3, LRP3, ERCC6L,
FXN, ZNF239, NUDT9, RBM12B, TRAP1, CYP1B1, PEX7, NAE1, HAPSTR1, PCSK1N, YY1AP1, PLAG1, NUP93, CDK4, PPP4R4, IL18RAP, APOO, MERTK, NLE1, GATB, RIOX1, NSD1, BCHE, BLMH, ACOT2,
EEF1E1, NDUFAF4, KCNN2, INTS14, ZNF143, VCP, ABL1, BPHL, LSM6, WRN, HEMK2, TIMM9, NRGN, NEIL3, GTF2E2, ZNF146, CBX3, GAB2, LOC105379278, SERPINA2
